Organism: Homo sapiens
Source: Enrichr library LINCS L1000 Chem Pert
Set type: genes differentially expressed after treatment with a drug or compound
Resource: https://clue.io/

Up-regulated or higher (72):
ABCC6, ABCE1, ACKR4, ADAMTS13, ADRB3, AGTPBP1, AKAP8L, ANK2, AOAH, AP3S2, APRT, ARFIP1, ASAP3, ATP2A3, ATP6V0E1, ATP7A, AURKA, CALCB, CASP1, CCDC91, CCNF, COCH, COMT, CSF2RA, CYP1A2,
CYSLTR2, CYTH1, DHRS12, DPT, EFCAB14, EPB41L1, ERG28, ESR1, ETF1, ETHE1, FEM1B, FN1, GCAT, GJD2, GUCY1B1, GUCY1B2, GULP1, HNRNPL, HOXA6, HPCAL4, HSPG2, IL17RC, INHBE, INPP5D, INVS,
IPPK, KLHL27, NFIB, NNT, NPY4R, NR0B1, NR0B2, NRG1, PGM1, PLA2G2E, PMM2, POU3F2, PVR, RASA1, RFNG, RMC1, RNF34, SMC3, TMEM267, UTP14A, XK, ZNF862

Down-regulated or lower (40):
AKT1, GRN, HSPG2, BATF, GSTM1, CEND1, H2BC8, DNAJC12, SLC25A13, CDC14A, GMNN, PLK1, CCND1, NAXD, KIF5C, CEP131, TP53BP2, CDKN2D, PPP2R5D, CAP2, ANP32E, ACAA2, HDGFL3, YKT6, CIB2,
CUL5, BCLAF1, CHRNA4, CDC20, PIGB, DSG2, EIF3M, GAPDH, KIFBP, ADAM17, ASRGL1, RETREG2, SLC5A6, SPDL1, GCLC

Gene list: CPC016 SKB 24H-pp 1-10.0
